Set: CPC007 HA1E 6H-BRD-A58924247-10.0
Species: Homo sapiens
Database: Enrichr library LINCS L1000 Chem Pert
Set type: genes differentially expressed after treatment with a drug or compound
Resource: https://clue.io/

Up-regulated or higher (107):
- AASS (aminoadipate-semialdehyde synthase)
- ABCA4 (ATP binding cassette subfamily A member 4)
- ACAN (aggrecan)
- ADCY2 (adenylate cyclase 2)
- ADH5 (alcohol dehydrogenase 5 (class III), chi polypeptide)
- AGL (amylo-alpha-1,6-glucosidase and 4-alpha-glucanotransferase)
- AMT (aminomethyltransferase)
- AMZ2 (archaelysin family metallopeptidase 2)
- ANAPC13 (anaphase promoting complex subunit 13)
- ANKRD12 (ankyrin repeat domain 12)
- AP2S1 (adaptor related protein complex 2 subunit sigma 1)
- APOE (apolipoprotein E)
- APOO (apolipoprotein O)
- AQP1 (aquaporin 1 (Colton blood group))
- ARHGAP19 (Rho GTPase activating protein 19)
- ARHGAP33 (Rho GTPase activating protein 33)
- ARHGAP35 (Rho GTPase activating protein 35)
- ARID1A (AT-rich interaction domain 1A)
- ARL6IP1 (ARL6 interacting reticulophagy regulator 1)
- ATP6V0E1 (ATPase H+ transporting V0 subunit e1)
- BCL10 (BCL10 immune signaling adaptor)
- BICD2 (BICD cargo adaptor 2)
- BSPRY (B-box and SPRY domain containing)
- C1QA (complement C1q A chain)
- C6orf47 (chromosome 6 open reading frame 47)
- CACNA1G (calcium voltage-gated channel subunit alpha1 G)
- CCL25 (C-C motif chemokine ligand 25)
- CCR9 (C-C motif chemokine receptor 9)
- CD81 (CD81 molecule)
- CDH3 (cadherin 3)
- CIB2 (calcium and integrin binding family member 2)
- CIZ1 (CDKN1A interacting zinc finger protein 1)
- CLN3 (CLN3 lysosomal/endosomal transmembrane protein, battenin)
- CNMD (chondromodulin)
- COL1A1 (collagen type I alpha 1 chain)
- CRELD2 (CRELD disulfide isomerase 2)
- CRTC3 (CREB regulated transcription coactivator 3)
- CRY2 (cryptochrome circadian regulator 2)
- DDB1 (damage specific DNA binding protein 1)
- DERA (deoxyribose-phosphate aldolase)
- DHRS12 (dehydrogenase/reductase 12)
- DICER1 (dicer 1, ribonuclease III)
- DTNB (dystrobrevin beta)
- DVL1 (dishevelled segment polarity protein 1)
- EDA (ectodysplasin A)
- EN1 (engrailed homeobox 1)
- EP300 (EP300 lysine acetyltransferase)
- EPHA3 (EPH receptor A3)
- EPS15 (epidermal growth factor receptor pathway substrate 15)
- EPS8L1 (EPS8 signaling adaptor L1)
- ERG (ETS transcription factor ERG)
- ERGIC3 (ERGIC and golgi 3)
- FBL (fibrillarin rRNA 2'-O-methyltransferase)
- FBXL12 (F-box and leucine rich repeat protein 12)
- FBXO9 (F-box protein 9)
- FERRY3 (FERRY endosomal RAB5 effector complex subunit 3)
- FLJ42627 (uncharacterized LOC645644)
- GAPDH (glyceraldehyde-3-phosphate dehydrogenase)
- GLRA3 (glycine receptor alpha 3)
- GNAS (GNAS complex locus)
- GPR107 (G protein-coupled receptor 107)
- GPR22 (G protein-coupled receptor 22)
- GRN (granulin precursor)
- GTF2H3 (general transcription factor IIH subunit 3)
- GYS1 (glycogen synthase 1)
- H4C6 (H4 clustered histone 6)
- HCG4B (HLA complex group 4B)
- HIGD2A (HIG1 hypoxia inducible domain family member 2A)
- HNF4G (hepatocyte nuclear factor 4 gamma)
- HNRNPDL (heterogeneous nuclear ribonucleoprotein D like)
- HOMER2 (homer scaffold protein 2)
- HSD17B11 (hydroxysteroid 17-beta dehydrogenase 11)
- HSP90B1 (heat shock protein 90 beta family member 1)
- HSPH1 (heat shock protein family H (Hsp110) member 1)
- IGHM (immunoglobulin heavy constant mu)
- KRT10 (keratin 10)
- LAMB4 (laminin subunit beta 4)
- LAP3 (leucine aminopeptidase 3)
- LDLRAP1 (low density lipoprotein receptor adaptor protein 1)
- MELK (maternal embryonic leucine zipper kinase)
- NKAPD1 (NKAP domain containing 1)
- NOTCH1 (notch receptor 1)
- NPAS1 (neuronal PAS domain protein 1)
- NR0B1 (nuclear receptor subfamily 0 group B member 1)
- NR0B2 (nuclear receptor subfamily 0 group B member 2)
- NREP (neuronal regeneration related protein)
- PHGDH (phosphoglycerate dehydrogenase)
- PLCE1 (phospholipase C epsilon 1)
- POLD4 (DNA polymerase delta 4, accessory subunit)
- PSMB5 (proteasome 20S subunit beta 5)
- PTPRC (protein tyrosine phosphatase receptor type C)
- REG1CP (regenerating family member 1 gamma, pseudogene)
- RHOV (ras homolog family member V)
- RNH1 (ribonuclease/angiogenin inhibitor 1)
- STIMATE (STIM activating enhancer)
- TANK (TRAF family member associated NFKB activator)
- TBC1D1 (TBC1 domain family member 1)
- TGFB2 (transforming growth factor beta 2)
- TLCD3A (TLC domain containing 3A)
- TRIM13 (tripartite motif containing 13)
- UBE2C (ubiquitin conjugating enzyme E2 C)
- UBE3B (ubiquitin protein ligase E3B)
- UTP14A (UTP14A small subunit processome component)
- ZBTB35 (zinc finger and BTB domain containing 35)
- ZNF586 (zinc finger protein 586)
- ZNF862 (zinc finger protein 862)
- ZNF91 (zinc finger protein 91)

Down-regulated or lower (91):
- AAGAB (alpha and gamma adaptin binding protein)
- ABCE1 (ATP binding cassette subfamily E member 1)
- ACAT1 (acetyl-CoA acetyltransferase 1)
- ACOT7 (acyl-CoA thioesterase 7)
- AFM (afamin)
- AICDA (activation induced cytidine deaminase)
- AP1S2 (adaptor related protein complex 1 subunit sigma 2)
- APMAP (adipocyte plasma membrane associated protein)
- ARHGAP25 (Rho GTPase activating protein 25)
- ARHGAP32 (Rho GTPase activating protein 32)
- ARHGAP33 (Rho GTPase activating protein 33)
- ARL1 (ARF like GTPase 1)
- ASS1 (argininosuccinate synthase 1)
- ATP6V0A4 (ATPase H+ transporting V0 subunit a4)
- ATP6V1D (ATPase H+ transporting V1 subunit D)
- AUP1 (AUP1 lipid droplet regulating VLDL assembly factor)
- BCAR3 (BCAR3 adaptor protein, NSP family member)
- BLMH (bleomycin hydrolase)
- CACNA1I (calcium voltage-gated channel subunit alpha1 I)
- CCL18 (C-C motif chemokine ligand 18)
- CCL5 (C-C motif chemokine ligand 5)
- CCNK (cyclin K)
- CD4 (CD4 molecule)
- CDC14B (cell division cycle 14B)
- CEACAM7 (CEA cell adhesion molecule 7)
- CISD1 (CDGSH iron sulfur domain 1)
- CLEC7A (C-type lectin domain containing 7A)
- CNOT4 (CCR4-NOT transcription complex subunit 4)
- CTSE (cathepsin E)
- DDX3X (DEAD-box helicase 3 X-linked)
- DEK (DEK proto-oncogene)
- DOCK6 (dedicator of cytokinesis 6)
- DPP6 (dipeptidyl peptidase like 6)
- DTX2 (deltex E3 ubiquitin ligase 2)
- EGFR (epidermal growth factor receptor)
- EIF2B1 (eukaryotic translation initiation factor 2B subunit alpha)
- EIF5A (eukaryotic translation initiation factor 5A)
- ELAVL1 (ELAV like RNA binding protein 1)
- ENPP1 (ectonucleotide pyrophosphatase/phosphodiesterase 1)
- EPB41L4B (erythrocyte membrane protein band 4.1 like 4B)
- EYA2 (EYA transcriptional coactivator and phosphatase 2)
- FAM117A (family with sequence similarity 117 member A)
- FAM234B (family with sequence similarity 234 member B)
- FGA (fibrinogen alpha chain)
- FOXK2 (forkhead box K2)
- FRMD8 (FERM domain containing 8)
- FTSJ1 (FtsJ RNA 2'-O-methyltransferase 1)
- FXR1 (FMR1 autosomal homolog 1)
- GABRE (gamma-aminobutyric acid type A receptor subunit epsilon)
- GABRQ (gamma-aminobutyric acid type A receptor subunit theta)
- GALE (UDP-galactose-4-epimerase)
- GRIN1 (glutamate ionotropic receptor NMDA type subunit 1)
- H2AC16 (H2A clustered histone 16)
- HAND2 (heart and neural crest derivatives expressed 2)
- HAP1 (huntingtin associated protein 1)
- HBB (hemoglobin subunit beta)
- HLA-DRA (major histocompatibility complex, class II, DR alpha)
- IGF2R (insulin like growth factor 2 receptor)
- IGFALS (insulin like growth factor binding protein acid labile subunit)
- IKBKB (inhibitor of nuclear factor kappa B kinase subunit beta)
- IL16 (interleukin 16)
- INPP1 (inositol polyphosphate-1-phosphatase)
- KCNK5 (potassium two pore domain channel subfamily K member 5)
- KCTD12 (potassium channel tetramerization domain containing 12)
- KIF14 (kinesin family member 14)
- KYAT3 (kynurenine aminotransferase 3)
- LPGAT1 (lysophosphatidylglycerol acyltransferase 1)
- LYRM1 (LYR motif containing 1)
- MAPK13 (mitogen-activated protein kinase 13)
- MAPKAPK2 (MAPK activated protein kinase 2)
- MPP3 (MAGUK p55 scaffold protein 3)
- NOS2 (nitric oxide synthase 2)
- NPC1 (NPC intracellular cholesterol transporter 1)
- OXA1L (OXA1L mitochondrial inner membrane insertase)
- PCM1 (pericentriolar material 1)
- PDE4DIP (phosphodiesterase 4D interacting protein)
- POP4 (POP4 ribonuclease P/MRP subunit)
- PPIA (peptidylprolyl isomerase A)
- PPP2R5D (protein phosphatase 2 regulatory subunit B'delta)
- PRUNE1 (prune exopolyphosphatase 1)
- RAB31 (RAB31, member RAS oncogene family)
- RECK (reversion inducing cysteine rich protein with kazal motifs)
- SATB1 (SATB homeobox 1)
- SIRAL2 (SIR2 antiphage like 2)
- SLF2 (SMC5/6 complex localization factor 2)
- STAT5B (signal transducer and activator of transcription 5B)
- STX4 (syntaxin 4)
- TMEM230 (transmembrane protein 230)
- TP53BP1 (tumor protein p53 binding protein 1)
- UBE2J1 (ubiquitin conjugating enzyme E2 J1)
- USP6NL (USP6 N-terminal like)
